Organism: Homo sapiens
Source: Enrichr library LINCS L1000 Chem Pert
Set type: genes differentially expressed after treatment with a drug or compound
Resource: https://clue.io/

Up-regulated or higher (57):
- ACTB (actin beta)
- ADCYAP1 (adenylate cyclase activating polypeptide 1)
- ALOX5AP (arachidonate 5-lipoxygenase activating protein)
- ANGPT2 (angiopoietin 2)
- ATP2A3 (ATPase sarcoplasmic/endoplasmic reticulum Ca2+ transporting 3)
- ATP8B2 (ATPase phospholipid transporting 8B2)
- ATXN10 (ataxin 10)
- BCAR3 (BCAR3 adaptor protein, NSP family member)
- BTF3P11 (basic transcription factor 3 pseudogene 11)
- C11orf71 (chromosome 11 open reading frame 71)
- C2orf72 (chromosome 2 open reading frame 72)
- CA4 (carbonic anhydrase 4)
- CAPN10 (calpain 10)
- CASP6 (caspase 6)
- CCDC59 (coiled-coil domain containing 59)
- CD8B (CD8 subunit beta)
- CELSR3 (cadherin EGF LAG seven-pass G-type receptor 3)
- CEP170 (centrosomal protein 170)
- CEP57 (centrosomal protein 57)
- COCH (cochlin)
- CRBN (cereblon)
- DIPK2B (divergent protein kinase domain 2B)
- ECPAS (Ecm29 proteasome adaptor and scaffold)
- FBXO24 (F-box protein 24)
- GNA15 (G protein subunit alpha 15)
- GNB5 (G protein subunit beta 5)
- GPRASP3 (G protein-coupled receptor associated sorting protein family member 3)
- GYG2 (glycogenin 2)
- H2BC8 (H2B clustered histone 8)
- HAX1 (HCLS1 associated protein X-1)
- HBB (hemoglobin subunit beta)
- HDAC6 (histone deacetylase 6)
- HHLA1 (HHLA1 neighbor of OC90)
- HUS1 (HUS1 checkpoint clamp component)
- IDH2 (isocitrate dehydrogenase (NADP(+)) 2)
- IDH3B (isocitrate dehydrogenase (NAD(+)) 3 non-catalytic subunit beta)
- IFT122 (intraflagellar transport 122)
- KIAA0319L (KIAA0319 like)
- KRAS (KRas proto-oncogene, GTPase)
- NR0B1 (nuclear receptor subfamily 0 group B member 1)
- NR0B2 (nuclear receptor subfamily 0 group B member 2)
- PATJ (PATJ crumbs cell polarity complex component)
- PLCB3 (phospholipase C beta 3)
- PRCP (prolylcarboxypeptidase)
- PRPF18 (pre-mRNA processing factor 18)
- PTPRF (protein tyrosine phosphatase receptor type F)
- RASGRP2 (RAS guanyl releasing protein 2)
- SEC22B (SEC22 homolog B, vesicle trafficking protein)
- TGM3 (transglutaminase 3)
- XPNPEP1 (X-prolyl aminopeptidase 1)
- ZNF783 (zinc finger protein 783)
- ZNF79 (zinc finger protein 79)
- ZNHIT2 (zinc finger HIT-type containing 2)
- ZNHIT3 (zinc finger HIT-type containing 3)
- ZNHIT6 (zinc finger HIT-type containing 6)
- ZSCAN12 (zinc finger and SCAN domain containing 12)
- ZZEF1 (zinc finger ZZ-type and EF-hand domain containing 1)

Down-regulated or lower (40):
ADH5, ARID5B, ATXN7L1, BMP2K, C3, CACNA1I, CAPRIN2, CENPC, COL19A1, COL8A1, COPZ2, DHRS2, DHTKD1, DPYD, EML3, EPHA7, EPS8L2, ESRRA, FAM120A, FAM149B1, FAM50A, GABRR2, GFPT1, HFE, HHEX,
HLA-DRB6, IL17RC, IL1R1, KIF14, KXD1, NOLC1, PHKB, PSMC6, RAC2, RFC2, SLC19A4P, STAT5B, SYNE2, YRDC, ZNF586

Set: CPC014 HCC515 6H-e3380-10.0
